Cell-essential genes in DU145
Homo sapiens, BioGRID ORCS

Genes with a Scaled Bayesian Factor (BF) greater than 0 were identified as fitness genes (hits) for this cell line in this CRISPR screen. The modified BAGEL analysis computed gene-level BFs by the sgRNAs by averaging them instead of summing them. A 5% FDR threshold was used.

Cells: DU145 (Prostate Cancer Cell Line)
Setup: Timecourse, 14 Days
Phenotype: cell proliferation
Library: Human CRISPR Library v.1.1 (CRISPRn, knockout, Cas9)
Format: Pool, negative selection
Genes scored: 17995
Analysis: BAGEL
Hit criterion: Score.1 (Bayes Factor) > 0.0
Study: Behan FM (2019), PMID 30971826

Hits (1631):
ERVW-1, RPL7, RPS15, RPS7, RHOQ, RPS3, TUBA1B, MED11, RPL27A, NCBP1, WEE1, TICRR, PSMD11, KIF23, ABCE1, RPS11, RPL13, MAT2A, MFAP1, PSMA3, CKAP5, PAFAH1B1, YARS1, INTS11, MAGOH,
RPL7A, CRNKL1, TBC1D3F, CENPM, LSM7, SF3B6, NOP58, MAK16, AURKB, SEC61A1, SARS1, RUVBL2, RTF2, RRN3, RRM1, RPS8, RPS28, RPS18, RPS15A, RPS12, RPL8, RPL5, RPL37A, RPL34, RPL32,
RPL31, RPL30, RPL3, RPL26, RPL23, RPL19, RPL18A, RPL15, RPL11, RGPD6, RCC1, RBX1, RANGAP1, RAN, PSMD6, PSMC3, PSMB3, PSMA6, PRPF38A, PRPF31, PRPF19, PRELID1, POLR3B, POLR2K, POLR2D,
POLR2C, POLR2B, POLR2A, POLD1, PLK1, PHF5A, PHB2, PHB1, NPIPA5, NIFK, SNU13, NEDD8, NCBP2, CIAO3, NAA50, MED4, LYRM4, LSM5, LSM3, LSM2, LCE1E, KAT8, IPO13, IARS1, HSPE1,
HSPD1, HSPA9, H2BC7, FAM86B1, ESPL1, EIF4A3, DYNC1I2, DHDDS, DDX56, DDX54, DARS1, CSE1L, COPB1, CDK7, CDC27, CDC16, CCNK, BCL2L2-PABPN1, BANF1, ARIH1, ANKLE2, ANAPC1, ACTR10, YRDC, WDR33,
UBL5, UBE2I, UBA52, TOP2A, THOC2, SRSF3, SRSF2, SRP54, SPC25, SPC24, SNRPG, SNRPF, SNRPE, SNRPD3, SNRPD1, SNRPA1, SMU1, SF3B5, SF3B3, SF3A3, SF1, SF3B4, RPS19, GPN2, ERH,
GTPBP4, TUBB, PSMA2, GTF2B, POLR3K, VCP, NSF, GINS1, COPS5, DCTN6, SART3, UBE2M, HNRNPK, RBMX, NUTF2, CDC7, CTDP1, BIRC5, KIF18A, CDK1, RSL1D1, CPSF3, TBCB, SEC13, RPA3,
HNRNPL, H2BC15, XAB2, HMGCS1, NPLOC4, RPL17, RPS23, YBX1, RSL24D1, H3C13, MYC, CDC23, RPL12, NUBP1, PCNA, GRB2, ACTR1A, TOE1, RACK1, DTL, PKMYT1, EEF2, CCT3, DAD1, CCT8,
POLR1F, DYNLRB1, YJU2, ABCB7, ELL, MED6, HINFP, POLR2F, ERCC3, U2AF1, TCP1, AQR, PSMA7, POLR2G, ARL2, COPB2, POLR1B, RBM14, IGBP1, WDR75, GSPT1, SPOUT1, RPL36, TBCA, PRPF40A,
PGD, NUP85, ECD, SS18L2, PRELID3B, NIP7, GTF2E2, RPS16, PUF60, ANAPC4, DMAP1, PSMB6, POLR3A, ANAPC10, PPAN, ATP6V1A, PSMA1, NARS1, SNW1, H2BC3, MAD2L1, EIF2B2, SOD1, RPL38, EIF5A,
CCNA2, RPSA, EFTUD2, RPS5, RPL6, PMPCB, INTS9, SYMPK, XRCC6, GEMIN8, PES1, SNRPB, CLP1, MDN1, CNOT3, LAS1L, CDK9, HCFC1, NOP16, EXOSC9, TUBGCP4, RRS1, GGPS1, GNL3, RPL21,
H3C14, UTP6, POP1, PSMB5, RNF20, ORC6, GGTLC2, NUS1, CENPA, PGAM4, RPS14, CENPW, ACTL6A, VPS28, EIF3D, NEDD1, PSMD3, HAUS6, SF3B1, BRF2, MCM7, TSR2, POLR3H, RPL23A, HEATR1,
GTF2E1, VPS25, MED20, U2AF2, TRMT112, CHMP2A, AARS1, SNRPB2, TRAPPC3, TUBGCP3, POLR3F, SSU72, ANAPC2, WDR43, SKA1, CHEK1, WDR3, EIF3B, RPS21, LUC7L3, SRSF7, SNRPD2, SUPT6H, CCNL1, TONSL,
VARS1, GPN1, DHX37, NAPA, RPA2, DIMT1, SUPT16H, DDX21, PHAX, RPL10A, PSMC2, MCM5, PRPF4, KIF11, IPO11, DDB1, DHX9, SKP1, GPKOW, COPZ1, SRSF1, TRIAP1, NAPG, CDT1, COPS8,
EIF2S3, PRMT1, PLRG1, UPF2, PSMB2, PAM16, SPCS3, NUP133, MED21, ATR, SPDL1, TUBA1C, TRNT1, RBM17, GINS4, NAA15, DDX47, LONP1, RPS20, MED31, EIF6, SNRNP25, HAUS4, HAUS7, MCM2,
RPL13A, SMC4, USPL1, CARS1, PABPN1, RPF2, TANGO6, PLK4, USP39, SMC3, RPA1, EPRS1, EIF3F, PSMD2, SMC1A, RPAP1, KIN, GINS2, DDX49, LSM4, SRBD1, TUBG1, COPS2, EIF2B4, ISCU,
SNUPN, THOC3, UXT, NAT10, CPSF2, SBDS, CWC22, AAMP, ANAPC5, EEF1A1, HAUS1, NGDN, RFC5, CDC5L, DUT, GTF2H1, GUK1, NAA38, NHLRC2, CDK11A, PRPF38B, TSLIG1, LARS1, POLR2H, NUP88,
ARMC7, TOPBP1, NUF2, ATP6V0D1, UBTF, FBXO5, NCAPG2, DDX18, HSPA8, ALG2, NUP160, DHX8, TNPO3, LTO1, RPL18, DBR1, PRPF8, RPLP1, MED27, WDR18, TFIP11, PFDN6, PCBP2, GEMIN4, PSMB1,
MCM6, SNAPC3, SDE2, PSMB4, SACM1L, CDC123, BUD23, MTBP, AHCTF1, RBBP6, MARS1, DONSON, EIF2B3, QARS1, PPP1R12A, HDAC3, GEMIN7, ZMAT5, POLR2E, FARSB, COPS6, ZPR1, NRDE2, CDC37, POP5,
COPE, NOL9, KPNB1, SEC61G, EIF3I, PSMA5, KARS1, MTREX, PSMB7, ALG11, POLA2, SNRNP27, KANSL2, TUT1, PPIL1, CFAP298, UPF1, SF3B2, PWP2, PDCD7, PPP1R7, RHEB, WDR82, RABGGTB, CLSPN,
TXNL4A, RPL14, POLR2L, CDK12, WBP11, COPA, MZT1, CCNB1, EIF2B5, DYNC1H1, SKA3, BRIX1, RPF1, PSMD13, RUVBL1, RPS9, POLR1C, IMP3, DDX20, DDX10, CENPN, CCT2, FARSA, CTNNBL1, PNO1,
PPP1CB, PSMD14, ERCC2, RFC4, RPS27A, NUDT21, PPP1R8, SDAD1, CDC20, MED14, XRN2, EXOSC4, MCM3AP, UBE2C, CHMP4B, DHX15, RNF113A, HTATSF1, MCRS1, RPLP0, EXOSC6, ELOB, RBBP4, RPL22, NKAP,
CDC73, BUB3, CHAF1B, CDC42, TTC27, NRF1, SMG1, SF3A2, HAUS3, CRCP, CIAPIN1, RBM25, TBCD, GEMIN5, XRCC5, PLGLB2, PSMC6, EIF3A, PPIL4, RPS13, RRP7A, UTP4, ELOC, LTV1, PPP2R1A,
MEPCE, POLR2I, HJURP, EXOSC3, CHCHD4, ATP6V1B2, RRM2, WDR12, ZNG1A, ICE1, COX17, MPHOSPH10, TIMM23, DDOST, SLU7, THOC5, PCID2, MOB4, TRAPPC8, PPTC7, MED22, ZC3H8, RPL4, CENPE, PCF11,
WDR46, CCNH, CCT6A, TUBGCP6, ALYREF, ZBTB35, DHX16, H2BC9, H2BC4, INTS2, GTF2A2, BRF1, EIF4E, SAP18, YKT6, TARS1, DDX59, RAD51, BCAS2, PDPK1, SAP30BP, RNPC3, DTYMK, SRP19, RFC2,
GRPEL1, GTF2F2, SART1, RFC3, TAF6, TIPARP, AKIRIN2, VIRMA, RPL27, UBE2S, NUP43, RPL7L1, TSG101, CIAO2B, CTPS1, ABCF1, PSMA4, LSM11, CLNS1A, RPLP2, GMPPB, CEBPZ, PRC1, HSCB, MIS12,
PTPN11, SNRNP70, FDX2, SIN3A, GLMN, EWSR1, RAE1, TIMM44, WDR70, MED28, SAMM50, UFC1, MTOR, PSMD1, KRR1, RCL1, DCTN5, RRP9, ETF1, YTHDC1, RBBP5, RPN2, PFDN2, PCBP1, CDC45,
CCT7, GTF2H2C, TTC1, VDAC1, PRAMEF6, ATRIP, UTP20, ATP1A1, NCAPH2, INTS4, FERMT2, FCF1, PDCD11, MRPS21, HARS1, RPS24, GPS1, GNL3L, SFSWAP, H2AC17, BYSL, HYPK, NOL10, MRPL34, SGO1,
MED9, ABT1, IMP4, CENATAC, MFN2, UTP15, NDUFC2-KCTD14, RIOK2, SRRT, PPP1R10, SFPQ, DKC1, EFL1, USP37, HAUS5, CUL4A, NVL, POMP, RNGTT, EXOSC2, GBF1, TTK, THAP5, PRR13, PSMG4,
RBM19, TUBGCP2, YAE1, CPSF1, ATP6AP2, CNOT1, TOMM22, NMD3, NPAT, DSN1, GNL2, DENR, SRP68, FAM32A, CDC6, LCE1F, EXOSC7, BUD31, ACTR2, RACGAP1, IFITM3, USP1, NCAPD3, NSL1, WARS1,
CHERP, MAD2L2, GARS1, CDC26, ZCRB1, MASTL, OSGEP, NOC2L, UQCR10, RPS6, POLR3C, RAC1, UTP18, POLD3, ARMC5, GEMIN6, SF3A1, TRRAP, EXOSC8, RPL28, WDR5, CNOT7, CCT5, CENPL, LCE1A,
CENPC, RIOK1, CHMP6, OGDH, UBE2L3, TP53RK, INCENP, H2AC14, ALDOA, NDUFAB1, TRAPPC11, CENPI, MMS22L, CHAF1A, SDHC, RRP1, KCMF1, MIS18BP1, PABPC1, TMA16, ATP5MG, NCAPG, CSTF3, RNPS1, POLD2,
TOMM40, ARGLU1, KRTAP9-4, WDHD1, SNRNP200, UBA1, DNMT1, CAPZB, NUP205, GMPS, HNRNPU, TRAPPC2, SSX4, ORC1, TOP3A, ATP6V1D, USP10, NHP2, TLK2, TIMM13, BOP1, RPL35, H2BC11, ZCCHC9, RPL24,
UTP25, SUGP1, EIF1AD, DCTN2, RPP38, SNAPC1, MED17, PISD, EIF2S1, NUP214, LSG1, RPS2, MARS2, LCE2A, PSMD7, ATP6V1G1, EEF1B2, DCTN3, ETFRF1, MED7, ATP5F1A, KRTAP4-11, NOL7, SNRNP40, CCAR1,
SEH1L, PPP1R2, UQCRFS1, AFG3L2, UFD1, DHFR2, TUBGCP5, NSA2, DNAJC17, DDX51, U2SURP, NAA10, MAX, GABPA, MCM3, POLR1A, MCM4, NUP62, ISY1, TMEM183A, ATP6V0C, ITGAV, POLE, INTS8, PAK1IP1,
FIP1L1, PNPT1, CENPT, MRGBP, EIF3C, TOP1, NUDCD3, SSRP1, POLR3E, INTS7, HMGCR, SUPV3L1, EIF3G, NOL6, ISG20L2, RABGGTA, GPN3, PTBP1, TTI1, TRIM49D1, NOP14, TRAPPC5, POLA1, TAF12, ARCN1,
MRPS34, HAUS8, RMP64, BORA, SLC39A7, THOC7, GGTLC1, HAPLN2, TERF1, NFYC, PPA1, SETD1A, HNRNPA2B1, H2AC16, EIF3E, MED18, SUPT5H, COX6B1, PRPF6, SMC6, NUP155, AURKA, WTAP, NLE1, CCT4,
DHX36, DDX24, ACO2, SRSF10, DNTTIP2, NDUFB3, WDR25, BMS1, WDR48, NUBP2, PMF1-BGLAP, UTP11, ALG1L1P, GOSR2, SMNDC1, PDCD5, ING3, LY75-CD302, ATP5F1C, RASA4, H2AB1, GOLT1B, TXN, MYBBP1A, HNRNPC,
HAUS2, TVP23C-CDRT4, ELP3, ZNF407, DNAJC8, BANP, GAK, ATP5F1D, TELO2, EIF1AX, ATP2A2, LSM10, MBTPS2, SNAPC4, TGIF1, NDC80, ZNF705D, ERCC6-PGBD3, DUXA, FKBP1A, PYURF, SKA2, PSMC1, SRRM1, EBNA1BP2,
DPH3, CRKL, RPTOR, COX7B, YEATS4, ZNF574, TPX2, TRAPPC1, PSMD12, NOPCHAP1, NUP107, SLC25A3, SNAPC5, URI1, POLR2M, EIF2S2, VBP1, RPAP3, MVK, NUDC, EIF4G1, BET1, PGGT1B, RPE, KRTAP5-6,
DHX33, EXOSC5, NUFIP1, NUP50, COXFA4, NOP53, NOL8, HUWE1, VMP1, UBA5, ATP6V1C1, GPX4, COPS4, EGFR, COX7C, PRIM1, MRPL45, UBE2D3, DDX46, DPY30, SNAPC2, BAK1, ANAPC15, ICE2, RARS1,
RPN1, COX6A1, WAC, H3-4, NOC4L, ELP4, CUL3, RRP15, ATP6V1E1, RAMAC, CTU1, PDRG1, POM121C, CPSF6, SLC25A33, RPS19BP1, DHX30, CAD, PREB, PPP2CA, MRPL10, NDUFB9, VHL, SRPRA, UTP14A,
INTS3, SENP6, IARS2, SPCS2, CCDC12, BACC1, RNF103-CHMP3, SMC2, H2BC13, POTEJ, KIF4A, OPA1, TSR1, PSMG3, SSB, SRCAP, TTI2, HMGA1, DDX27, SYF2, ATP5PD, RPAP2, MRPL57, SPAG5, NUP98,
DDX41, LENG8, AATF, CNOT11, DBF4, EXOC1, NFS1, PFDN5, DDX11, PSMC4, PMF1, GFPT1, RBMX2, AGAP6, VPS18, AK4, THAP1, GAPDH, CTCF, GTF2F1, PDCL3, UBB, ZC3H13, MRPS5, BIRC6,
SRSF11, VTI1B, DNAJC11, GTF2IRD2B, DNAJA3, IGLON5, TPT1, KIF20A, COPS3, EXOC3, NOP10, ZNF143, POLE2, LCE2D, LCE2C, ZNG1C, TAF1B, MED30, ACTG1, UBE2NL, CFLAR, NUCLEOLIN, RPS10, RPL35A, CHMP7,
TMEM258, EIF5AL1, ASH2L, MCTS1, PELP1, PYROXD1, UFM1, SBNO1, NOL12, CACTIN, GTF3A, POP7, UFL1, ZNF335, NUP153, DAP3, SMARCA2, ZBTB17, OIP5, LIMS3, SEC61B, SLBP, CCDC174, MED1, URB2,
CDC40, H2AJ, WDR77, MED26, NDOR1, CRCT1, MRPL50, COX5A, PRPF18, ANAPC11, MTFMT, POTEI, H2AC15, RTF1, RPS4X, PIK3CB, WDR1, RPAIN, KRTAP5-11, MRPL23, PKM, SCGB1C1, EIF5, RABL2A, GINS3,
TXNDC9, KRTAP19-6, KRTAP21-1, KRTAP5-10, TRNAU1AP, H3C15, KPNA4, SON, PELO, TFB2M, RRAGA, NDUFA9, H2AC6, TBL1XR1, ZNF207, LDHA, MTO1, SCD, RBBP8, MED8, MED29, ELAC2, WDR36, FSAF1, PWP1,
KRTAP4-8, DEXI, CINP, AHCY, MRPL55, SEM1, SRFBP1, GTF2A1, RAD17, SLC7A6OS, RBM22, MIX23, STT3A, YY1, ODF1, VPS13D, CLTC, PDSS1, PPIAL4G, PRP4K, TINF2, EGR2, INO80, MRPS14, RPP14,
TAF7, TEKT4, PRPF39, PTP4A1, URB1, FBXL5, NOB1, GTF2H3, RTCB, RAPGEF1, NOM1, SDHB, CYCS, PPIL2, USP5, CEP290, RAB1B, IL36B, MYH9, PRAC1, ALG1, SUDS3, UBA6, NDUFB7, MTIF2,
CCDC86, GEMIN2, OLA1, NCKAP5L, CHMP3, TGS1, PPP1R14B, ARID2, PFDN1, DPPA3, ORC3, TSEN2, ELP1, FAR2, FCGR1BP, TIPIN, ATP6V0B, OSBP, UQCRC2, ZNF736, ATP5PB, RBM48, FNBP4, 729574, LSM6,
MED10, DDX5, SSBP1, MRPL41, ZFAND5, NDUFB4, SMS, ZNF492, VRK1, HIGD2A, ATP6V1F, RNMT, YWHAZ, ZNF141, OTOP1, FMC1-LUC7L2, RBM39, SARS2, TXNL4B, FNTA, ZNF593, NDUFA6, EIF5B, ADSS2, MOCS3,
RRP36, BRD8, PPIE, DDX23, CD244, PRPF3, DSCR4, VPS72, KRTAP4-2, NFYB, NRDC, SMC5, ESS2, SURF6, THOC1, PNN, NDUFA11, MRPL4, NUP93, METTL14, DNAJA1, BCS1L, DRD5, COPG1, ECT2,
UBE2A, HMGB3, CD3D, SRP9, TBL3, GTF3C1, ORC5, WDR74, SNAPIN, GTF3C2, TFAM, KNL1, DDX52, TTF1, MRPL58, SNRNP35, KANSL1, GGNBP2, NCAPD2, TUBG2, GLE1, AK2, IDI1, UMPS, POP4,
WDR55, GFER, ORC4, RAD21, TRAIP, YARS2, FBXO42, KAT5, MRPL43, AADAT, CORT, MBTPS1, FAM91A1, CHD1, SUGT1, MTPAP, ANKRD34B, GPR61, SKP2, RPP40, GCSH, COQ2, BCL7C, PAF1, SNIP1,
ARID4B, AIFM1, NDUFS5, NECTIN4, TBCC, GMNN, ENPP3, MCIDAS, MRPS2, GRAP, ELP2, LHX5, TFRC, XRN1, TMEM242, IPPK, DCPH1, ARPC2, KRT86, AKR1B15, LAMTOR3, H2BC8, MRPS25, EP400, RFT1,
CDCA5, WBP1, DGCR6, KRTAP12-4, SSX2, CENPK, ANLN, NOC3L, ALDH9A1, PCYT1A, CMPK1, MLST8, AJM1, AP2M1, H2BC6, SMARCE1, BRD7, CWC25, STIL, LAGE3, CDCA8, WWTR1, ESF1, TMED10, RBM42,
PDCD6IP, BAP1, ADH5, KRT8, RMP24, BTF3, ZNF85, UQCRQ, MRPL35, MRPL47, SLC25A5, ATP6AP1, SCFD1, TAF2, ZNF830, ZRANB2, AOAH, RFC1, AKTIP, ADAR, TMT1A, HYDIN, SLC25A18, NOP2, CDK5RAP3,
HEXIM1, CCDC144NL, EIF1AY, POTEG, SNX5, PRDM10, ZNF559-ZNF177, DNM1L, MRPL24, CTU2, ZNF431, FTSJ3, ARPC4, UBQLN4, POU5F1, ALG14, JUN, CXCL2, PHF23, PGK1, IDH3A, RPP30, PRMT5, MRPL48, UBE2V1,
POTEM, DUSP22, RPL36A, TOMM20, TAF1C, DNAI7, NDUFB1, RAP1B, ALAS2, H2AC20, SYS1, EIF4A1, CENPH, EEF2KMT, TARS2, VEZT, MRE11, MED16, AARS2, SLC25A41, MRPS18C, MCM10, HRK, GTF2IRD2, LIN9,
H2AC12, ATP5MC2, MRPL36, HCCS, TBCE, MRPS10, H2BC12, CLASRP, ZNRD2, DIDO1, HSPA5, CFDP1, C10orf95, MAGED4, RGPD2, ARMC10, SLC35B1, COA3, RPL36AL, KIAA1143, BZW1, BNIP3, LMNA, GLI1, PDSS2,
DDX6, CASTOR3P, CNTNAP3B, FOSL1, CTR9, TRMT5, GOLGA6A, CCDC80, MRPS17, EIF1, FAAP24, RBMXL1, PALS2, KCNJ9, YWHAE, CCDC144A, DNAJC10, BUD13, RBM8A, CMC1, RNF168, HSP90B1, CSTF1, CBLN2, RNF40,
NUMA1, MTAP, AFG2B, EAF1, AASDHPPT, TPR, PPRC1, RCN1, NDUFS7, RIPK3, LRPPRC, ELP6, TEFM, MRPL38, RHOF, ZNF285, TUBB2B, PSMD8, SLC9B1, EPCAM, GOT2, TSHB, TRPM7, METTL15, WDR83,
MRPL9, ATXN10, ZNF658, SCG5, AK6, LRR1, ACTR6, PKP4, LMO7DN, TRIP12, GTF3C4, SPANXN2, NDUFV1, IK, RAD9A, INTS1, CENPU, RNF145, SASS6, CDK4, PTMA, FECH, ATP5F1B, LIMS1, NAA25,
LCE5A, PRAMEF22, GTF2H2, E2F6, ELP5, GATB, TPRKB, MRPL37, MSTO1, TLN1, CDS2, AFG2A, ILF2, GAS2, AK3, MYO1G, CKS2, CRIPTO, GPS2, NCF1, ZNF705G, KDM2A, H2AZ1, PTK2, TRMT11,
KRTAP4-12, SPCS1, RPUSD4, MYO15A, SMG5, AZGP1
